LJP006 HEPG2 24H-geldanamycin-1.11
Homo sapiens, Enrichr library LINCS L1000 Chem Pert

Set type: genes differentially expressed after treatment with a drug or compound
Resource: https://clue.io/

Up-regulated or higher (55):
- ATP2B1 (ATPase plasma membrane Ca2+ transporting 1)
- TBC1D4 (TBC1 domain family member 4)
- SARAF (store-operated calcium entry associated regulatory factor)
- P4HA2 (prolyl 4-hydroxylase subunit alpha 2)
- CYTH1 (cytohesin 1)
- CLSTN1 (calsyntenin 1)
- CFTR (CF transmembrane conductance regulator)
- PDCD4 (programmed cell death 4)
- BTK (Bruton tyrosine kinase)
- IL7R (interleukin 7 receptor)
- KLHL24 (kelch like family member 24)
- HSPB1 (heat shock protein family B (small) member 1)
- BCL2A1 (BCL2 related protein A1)
- LITAF (lipopolysaccharide induced TNF factor)
- MYO10 (myosin X)
- PRDX6 (peroxiredoxin 6)
- BBX (BBX high mobility group box domain containing)
- LEF1 (lymphoid enhancer binding factor 1)
- MMP12 (matrix metallopeptidase 12)
- BAG3 (BAG cochaperone 3)
- FZD7 (frizzled class receptor 7)
- NEAT1 (nuclear paraspeckle assembly transcript 1)
- AQP9 (aquaporin 9)
- TMPRSS2 (transmembrane serine protease 2)
- SPEN (spen family transcriptional repressor)
- IDS (iduronate 2-sulfatase)
- UGT2B15 (UDP glucuronosyltransferase family 2 member B15)
- TRIM38 (tripartite motif containing 38)
- NFAT5 (nuclear factor of activated T cells 5)
- SEMA3C (semaphorin 3C)
- FOLR1 (folate receptor alpha)
- OXTR (oxytocin receptor)
- DUSP14 (dual specificity phosphatase 14)
- GLUL (glutamate-ammonia ligase)
- SLC12A2 (solute carrier family 12 member 2)
- HSD17B6 (hydroxysteroid 17-beta dehydrogenase 6)
- TACC1 (transforming acidic coiled-coil containing protein 1)
- TRAF5 (TNF receptor associated factor 5)
- MMP7 (matrix metallopeptidase 7)
- HSPA1A (heat shock protein family A (Hsp70) member 1A)
- TXNIP (thioredoxin interacting protein)
- FNBP1 (formin binding protein 1)
- ADGRE5 (adhesion G protein-coupled receptor E5)
- SERINC5 (serine incorporator 5)
- BNIP3L (BCL2 interacting protein 3 like)
- MME (membrane metalloendopeptidase)
- ABCC4 (ATP binding cassette subfamily C member 4 (PEL blood group))
- EZR (ezrin)
- COL4A5 (collagen type IV alpha 5 chain)
- NPIPB3 (nuclear pore complex interacting protein family member B3)
- DUSP22 (dual specificity phosphatase 22)
- LCP1 (lymphocyte cytosolic protein 1)
- SDCBP (syndecan binding protein)
- RUNX3 (RUNX family transcription factor 3)
- SEMA4C (semaphorin 4C)

Down-regulated or lower (88):
- IGFBP7 (insulin like growth factor binding protein 7)
- CD24 (CD24 molecule)
- TIMM8B (translocase of inner mitochondrial membrane 8 homolog B)
- ASPH (aspartate beta-hydroxylase)
- MPZL2 (myelin protein zero like 2)
- LOC100505650
- GRB7 (growth factor receptor bound protein 7)
- FRZB (frizzled related protein)
- RNF128 (ring finger protein 128)
- ANKRD10 (ankyrin repeat domain 10)
- BAZ1A (bromodomain adjacent to zinc finger domain 1A)
- BEX1 (brain expressed X-linked 1)
- ADGRG2 (adhesion G protein-coupled receptor G2)
- TLCD3A (TLC domain containing 3A)
- GALE (UDP-galactose-4-epimerase)
- SCAND1 (SCAN domain containing 1)
- TM4SF1 (transmembrane 4 L six family member 1)
- CCND2 (cyclin D2)
- UBE2A (ubiquitin conjugating enzyme E2 A)
- IER3 (immediate early response 3)
- JPT1 (Jupiter microtubule associated homolog 1)
- S100P (S100 calcium binding protein P)
- PEG3 (paternally expressed 3)
- EMG1 (EMG1 N1-specific pseudouridine methyltransferase)
- ADIRF (adipogenesis regulatory factor)
- DUSP6 (dual specificity phosphatase 6)
- IFI44L (interferon induced protein 44 like)
- PTMA (prothymosin alpha)
- DCN (decorin)
- HNRNPAB (heterogeneous nuclear ribonucleoprotein A/B)
- TAF10 (TATA-box binding protein associated factor 10)
- PNP (purine nucleoside phosphorylase)
- ERGIC2 (ERGIC and golgi 2)
- PPP2R3C (protein phosphatase 2 regulatory subunit B''gamma)
- DACH1 (dachshund family transcription factor 1)
- ANXA3 (annexin A3)
- ZNF593 (zinc finger protein 593)
- GATM (glycine amidinotransferase)
- SEPHS1 (selenophosphate synthetase 1)
- VCAN (versican)
- GPX1 (glutathione peroxidase 1)
- MRPL12 (mitochondrial ribosomal protein L12)
- MAPK13 (mitogen-activated protein kinase 13)
- KRT7 (keratin 7)
- NME1 (NME/NM23 nucleoside diphosphate kinase 1)
- MGP (matrix Gla protein)
- FXYD3 (FXYD domain containing ion transport regulator 3)
- BGN (biglycan)
- SERPINA1 (serpin family A member 1)
- S100A6 (S100 calcium binding protein A6)
- PLN (phospholamban)
- DESI1 (desumoylating isopeptidase 1)
- TAGLN (transgelin)
- ZWINT (ZW10 interacting kinetochore protein)
- RXYLT1 (ribitol xylosyltransferase 1)
- SOX4 (SRY-box transcription factor 4)
- FAM216A (family with sequence similarity 216 member A)
- ZFPM2 (zinc finger protein, FOG family member 2)
- CHRDL1 (chordin like 1)
- MRPS33 (mitochondrial ribosomal protein S33)
- KRT19 (keratin 19)
- SERPINE2 (serpin family E member 2)
- ID1 (inhibitor of DNA binding 1)
- NFIB (nuclear factor I B)
- MSLN (mesothelin)
- CSTA (cystatin A)
- SERPINE1 (serpin family E member 1)
- TYMS (thymidylate synthetase)
- ORMDL2 (ORMDL sphingolipid biosynthesis regulator 2)
- CXCL12 (C-X-C motif chemokine ligand 12)
- ANXA1 (annexin A1)
- ABLIM1 (actin binding LIM protein 1)
- LAMB1 (laminin subunit beta 1)
- MAN1A1 (mannosidase alpha class 1A member 1)
- CD44 (CD44 molecule (IN blood group))
- LUM (lumican)
- POLR2L (RNA polymerase II, I and III subunit L)
- TNFRSF12A (TNF receptor superfamily member 12A)
- CCN1 (cellular communication network factor 1)
- SERPINB2 (serpin family B member 2)
- DUSP5 (dual specificity phosphatase 5)
- TFPI2 (tissue factor pathway inhibitor 2)
- AHR (aryl hydrocarbon receptor)
- PLS3 (plastin 3)
- EDNRA (endothelin receptor type A)
- DYNLT1 (dynein light chain Tctex-type 1)
- F3 (coagulation factor III, tissue factor)
- CYCS (cytochrome c, somatic)
